TDG
Homo sapiens, Harmonizome dataset LINCS L1000 CMAP CRISPR Knockout Consensus Signatures

thymine-DNA glycosylase. The protein encoded by this gene belongs to the TDG/mug DNA glycosylase family. Thymine-DNA glycosylase (TDG) removes thymine moieties from G/T mismatches by hydrolyzing the carbon-nitrogen bond between the sugar-phosphate backbone of DNA and the mispaired thymine. With lower activity, this enzyme also removes thymine from C/T and T/T mispairings. TDG can also remove uracil and 5-bromouracil from mispairings with guanine. This enzyme plays a central role in cellular defense against genetic mutation caused by the spontaneous deamination of 5-methylcytosine and cytosine. This gene may have a pseudogene in the p arm of chromosome 12. [provided by RefSeq, Jul 2008] (NCBI Entrez Gene Database, 6996)

Link: https://ncbi.nlm.nih.gov/gene/6996
Set type: gene perturbation
Association: gene-gene associations by differential expression of gene A following perturbation of gene B
Measurement: gene expression by L1000 assay

Increased expression (249):
KRT17, HSPA1A, MX1, IFIT1, TNFSF10, KRT14, TACSTD2, IFI27, SLPI, CASP10, CD55, HSPB8, ISG15, HSPA6, TM4SF1, GAB2, MAGEA3, AQP3, SPRR3, CDKN1A, ASS1, KRT7, DHRS2, TENT5A, HSPH1,
CTSZ, S100A7, CCN2, SPRR2B, CX3CR1, NDNF, BAG3, IRS2, LGALS3BP, IFI44L, S100P, IFI44, CEACAM6, EGR1, TFAP2C, IFIT3, S100A11, SAMD9, INAVA, LAMB3, CDH3, ABLIM1, RBM47, EFNA1, CXCL1,
LY6D, LAMC2, TICAM1, MGLL, KRT15, SIK1, INSR, ADAM10, RELB, CYP4B1, COL15A1, TARS1, SPRR1B, ANXA3, TNFAIP2, HACD3, GPRC5A, QPRT, CXCL8, HMOX1, RBMS1, DNAJB1, PON3, EGR2, RRAD,
CRABP2, TNFRSF21, MVP, NCOA3, KRT16, IL32, PLK2, NFKBIA, PMAIP1, EZR, MYOF, BST2, TNNC1, MMP10, MYC, IGF2BP3, AMDHD2, KLK10, ELL2, NELL2, MAGEA4, SERPINB4, EGFL6, NEFH, COL1A1,
FXYD5, OXTR, SPRR1A, OAS3, ARHGEF3, CD93, IL1B, TRIM29, WWC1, CLIC4, RIGI, NPC1, HSP90AA1, MYO1B, TP63, NCF2, ATF3, PXDN, P4HA2, DAPK1, LTBP2, S100A12, JAK1, CXCL5, ABCG2,
MAGEA12, TGFBR2, MMP7, PALLD, ETS1, KLF6, PGGHG, FABP4, NR4A2, LGALS13, TFPI2, PODXL, SLC7A7, CDA, NR4A1, UBE2H, HBEGF, FOSB, ITGA6, SOX4, SLC12A7, TCIRG1, PDLIM1, KYNU, RIN3,
HSPB1, VAMP8, RNASET2, CES1, CSTB, ZDHHC11, DUSP5, PCSK5, MALL, LAMA2, IL36G, PPFIA1, S100A8, TDRD7, CX3CL1, SERPINB2, TNIP1, GSN, LYPD3, IGF2R, HECA, SQSTM1, PRNP, MLLT11, SERPINB3,
LAPTM4B, OAS2, SETD5, ACTA2, COL4A5, FHL2, NCOR2, SSX1, UCP2, HSPA8, BRD4, PELI1, S100A9, FGD6, KDM5A, RUNX3, IL6, SPAG1, CTTN, AIM2, CRK, IL1RN, ANXA1, KRT23, ALOX5AP,
CYP24A1, INPP4B, POLG2, DUSP4, TRIP6, MAGEA1, FBP1, SCEL, COL4A2, BHLHE41, NXN, COL7A1, DNAJA1, TMEM135, SERPINB5, NAGK, TGFA, RFTN1, SP100, CEACAM1, FOSL2, EPS8L2, LRRN3, YBX3, OAS1,
SLC67A1, TRAF3IP2, RTCA, RAB11FIP1, IFITM1, OSR2, FYN, ADI1, RHOF, SLC2A6, NAV2, SMAD3, IRF9, RBM5, CRYAB, CITED2, CUX1, CHST11, PTP4A3, LAMP3, CORO1C, AKR1C2, CLEC2B, HSPD1

Decreased expression (250):
CLU, CXCL12, DNAJA3, ADAMDEC1, MMP9, CHI3L1, DCXR, LYZ, CXCL9, CHEK2, IGFBP5, CCL19, TMT1A, CRIP2, NRGN, NPY, IDO1, ECI2, PLOD2, NFKBIE, RPA3, NNMT, NUSAP1, GINS1, CST3,
ADH1C, KCNE4, MBD1, TMSB15A, TXNIP, REG3A, PRKACB, MYBL1, MAP2K5, SLC26A2, AKR7A2, PRKAR2B, SLC3A1, IGFBP2, TIMM22, ARL6IP1, TMEM38B, NTS, PCP4, DNASE1L3, POLE2, SELENOP, HMGB3, ERLIN2, TMEM14B,
FAM3C, TMEM158, AKAP7, PTK2, ANPEP, CASP2, PTTG1, NPY1R, TMEM165, GAS1, CDKN2C, CLCA1, H2AX, SERPINA1, RPS5, HADHA, PPP1R3C, VCAM1, CST7, NUDT11, KLF10, AMD1, HPF1, NXT1, PPA2,
LEFTY1, PRIM1, DDHD2, REG1A, THY1, BANK1, ZNF329, SSBP2, LPAR1, RTN1, CD320, HNRNPL, C1QTNF3, FASN, NPM3, VDAC3, NHS, IDH2, CDC20, MAGT1, FAM162A, NRN1, ITGAE, LOX, RGS1,
LSM2, RLIG1, UGT2B15, HMMR, GAPDH, AKR7A3, ELOVL6, PLK1, THYN1, PHTF2, CSF2RB, TIMM8B, SH3BGRL, PITX3, GJA1, SKIC8, ACTL6A, CENPX, ITGB3BP, NDUFB8, TSPAN7, PCYOX1L, RAB13, TOB1, ANO3,
PBLD, CCNB2, TMEM106C, SPOCK1, SPCS3, CCNB1, COMMD8, TRMT5, RGS4, GCA, ADIRF, SUCLG2, NSL1, CCNF, CCNE2, IFT27, PLPBP, DEFA5, BCL11A, DEFA6, RPA2, FAM171A1, PCK1, RCN2, FABP1,
TMEM47, TM9SF3, FKBP1B, P4HA1, NIPSNAP2, PPP3CB, KLRB1, TRAPPC4, PLEKHF2, PLEK, SLC25A15, TMEM106B, HLA-DOB, IARS2, C11orf71, PSMD10, SIVA1, GREM1, CNOT7, ATF1, GNG10, NDUFA9, PSD3, CR2, DEK,
ASPH, MCM6, JMJD6, GATM, SAMSN1, C1orf54, H1-0, CD2, CHN2, FAM234B, GSTM3, GUCY1B1, APMAP, OIP5, SCRG1, SSX2IP, KCND3, GGH, LEPR, MT3, PIMREG, INSIG1, PTGER3, PDE1A, AGTR1,
BIRC5, CDCA4, PRDX3, PRKD3, HIGD1A, ADSL, DUT, CTSK, GSTO1, PTPRD, EIF4E, DIMT1, TUBA1A, LYPLA1, DET1, GCAT, F12, ACAT2, NETO2, DLEU1, NEK2, MRPS27, NUDT1, COPS4, MRPL40,
GALNT1, HELLS, ABHD10, APOC2, PLS3, DHFR, SDC2, DCK, CCL21, TBPL1, TFF3, CRYL1, ARHGEF9, GBE1, TCEAL9, TBC1D16, LANCL1, PLA2G12A, SETMAR, SCAF4, ZBTB18, NAT1, GABRA2, HMGB2, MORF4L1
